Set: BRD-K33272502_DG-041_VCAP_24.0_h_40.0_um
Species: Homo sapiens
Database: Harmonizome dataset LINCS L1000 CMAP Signatures of Differentially Expressed Genes for Small Molecules
Set type: small molecule perturbation
Association: gene-small molecule associations by differential expression of gene following small molecule perturbation
Measurement: gene expression by L1000 assay

Increased expression (141):
GTPBP2 SLC1A4 DST GUSBP3 INSIG1 EPRS1 EIF4EBP1 CEBPB MYO1B PLPP1 NFIL3 AHNAK ID3 BASP1 FDFT1 LOX ID2 HMOX1 TSPAN7 NUPR1 VCAN ADM AARS1 CLIC4 ARHGEF2
TLE1 SPARC LDLR MSMO1 KRT7 SMPDL3A CARS1 CDK14 AKR1B10 CEACAM5 SC5D HMGCS1 1060P11.3 ACOX2 SLC38A1 DDIT4 SLC3A2 ALCAM SYNE3 BTG1 INHBB DUSP1 HERPUD1 MBNL2 GHR
CMAHP MTHFD2 SKAP2 NRN1 CXCL12 GFPT1 TMT1A CEBPG MARS1 STC2 CCPG1 COG5 DUSP10 IARS1 JCHAIN FGF13 LGMN NIBAN1 PLSCR3 ADH1B FAM13A KRT81 ITPR2 IFRD1 VEGFA
CYP1B1 AKR1C3 RHOQ INHBE DNAJB2 GRB10 DDIT3 HSPA13 SNHG32 PSAT1 PDGFA INSIG2 XPOT USP25 MAFB MAP1B TRIB3 MARCKS OXTR KRT14 MFAP5 FABP4 CBS TARS1 CRABP2
BIK NCK2 AKR1C1 R3HDM2 HES1 YARS1 MXI1 ATF4 ANXA1 COXFA4L2 PHGDH FHL1 CHRDL1 IGFBP3 SH3YL1 ACKR3 AGTR1 ALB SCD KLF4 PTN SGCE SHMT2 XBP1 DSP
CYP51A1 SORBS2 TSC22D3 FYN SARS1 LRRC8D SRPX CSTA RTN4 SLC16A1 SLC7A5 ATF3 AKR1C2 CDKN1A SELENOP SLC4A4

Decreased expression (86):
GTSE1, SRSF2, MAD2L1, MCM3, TRIP13, MCM7, STMN1, FASTKD5, H2AX, GINS1, ZWINT, RFC2, STUB1, ORC6, HLA-DQB1, PLK1, NASP, TUBB4B, HNRNPM, MYCBP, CCNE2, ASF1B, LIG1, H2BC12L, FEN1,
BZW2, GMPR, FANCG, SFN, ATAD2, GINS3, CDCA4, MCM5, CYBA, JADE2, SNRNP25, CCNF, CLU, TFPI2, NOP56, GINS2, HERC5, RNASEH2A, TMPO, POLE2, SDF2L1, NAA15, ASRGL1, VRK1, CCNA2,
CDC7, MRPL20, BDH1, SPC25, DTL, CBR3, CENPU, MYBL2, SHCBP1, MCM4, MCM2, GAD1, CDC6, SOD2, MCM6, MCM10, LMNB1, FUS, TK1, HELLS, BRCA1, H2BC12, MELK, POLR2L, CDC45,
EXO1, PBK, PCNA, PNP, TRA2B, CHEK2, LOC100505650, RRM2, DNAJC9, CDC25A, SAMSN1
